# Bortezomib_HepG2/C3A

Organism: Homo sapiens
Source: Harmonizome dataset Tahoe Therapeutics Tahoe 100M Perturbation Atlas
Set type: drug perturbation
Association: gene-drug perturbation associations by differential expression of gene following drug perturbation
Measurement: gene expression by RNA-seq

Bortezomib perturbation in HepG2/C3A cell line (Tahoe Therapeutics)

Increased expression (100):
- IGF2 (insulin like growth factor 2)
- AKAP12 (A-kinase anchoring protein 12)
- GBE1 (1,4-alpha-glucan branching enzyme 1)
- ASPH (aspartate beta-hydroxylase)
- PLOD2 (procollagen-lysine,2-oxoglutarate 5-dioxygenase 2)
- UBC (ubiquitin C)
- GCNT2 (glucosaminyl (N-acetyl) transferase 2 (I blood group))
- HSPA1A (heat shock protein family A (Hsp70) member 1A)
- KIF1B (kinesin family member 1B)
- UBR4 (ubiquitin protein ligase E3 component n-recognin 4)
- ABCC2 (ATP binding cassette subfamily C member 2)
- PSMD14 (proteasome 26S subunit, non-ATPase 14)
- SQSTM1 (sequestosome 1)
- HSPA1B (heat shock protein family A (Hsp70) member 1B)
- ENO1 (enolase 1)
- HSP90B1 (heat shock protein 90 beta family member 1)
- CLIP1 (CAP-Gly domain containing linker protein 1)
- UBR3 (ubiquitin protein ligase E3 component n-recognin 3)
- DYNC1H1 (dynein cytoplasmic 1 heavy chain 1)
- BIRC6 (baculoviral IAP repeat containing 6)
- SNX29 (sorting nexin 29)
- FAM107B (family with sequence similarity 107 member B)
- SLC7A11 (solute carrier family 7 member 11)
- FAM219A (family with sequence similarity 219 member A)
- MAP1B (microtubule associated protein 1B)
- TUSC3 (tumor suppressor candidate 3)
- ATXN1 (ataxin 1)
- PSMD1 (proteasome 26S subunit, non-ATPase 1)
- USP47 (ubiquitin specific peptidase 47)
- NDRG1 (N-myc downstream regulated 1)
- ARIH1 (ariadne RBR E3 ubiquitin protein ligase 1)
- HSP90AA1 (heat shock protein 90 alpha family class A member 1)
- AGAP1 (ArfGAP with GTPase domain, ankyrin repeat and PH domain 1)
- HIVEP2 (HIVEP zinc finger 2)
- DST (dystonin)
- KIF21A (kinesin family member 21A)
- PDLIM5 (PDZ and LIM domain 5)
- ABAT (4-aminobutyrate aminotransferase)
- SPSB1 (splA/ryanodine receptor domain and SOCS box containing 1)
- KIAA1217 (KIAA1217)
- TXNRD1 (thioredoxin reductase 1)
- JUN (Jun proto-oncogene, AP-1 transcription factor subunit)
- CSNK1A1 (casein kinase 1 alpha 1)
- GK (glycerol kinase)
- APLP2 (amyloid beta precursor like protein 2)
- ITGB1 (integrin subunit beta 1)
- HSPA5 (heat shock protein family A (Hsp70) member 5)
- VCP (valosin containing protein)
- NEDD4L (NEDD4 like E3 ubiquitin protein ligase)
- SLMAP (sarcolemma associated protein)
- RPTOR (regulatory associated protein of MTOR complex 1)
- ABTB2 (ankyrin repeat and BTB domain containing 2)
- PTGES3 (prostaglandin E synthase 3)
- GLIS3 (GLIS family zinc finger 3)
- SUPT6H (SPT6 homolog, histone chaperone and transcription elongation factor)
- ZEB1 (zinc finger E-box binding homeobox 1)
- GPATCH2L (G-patch domain containing 2 like)
- MYH9 (myosin heavy chain 9)
- GCLC (glutamate-cysteine ligase catalytic subunit)
- DDX5 (DEAD-box helicase 5)
- RUNX1 (RUNX family transcription factor 1)
- LPP (LIM domain containing preferred translocation partner in lipoma)
- ZBTB20 (zinc finger and BTB domain containing 20)
- HMGA1 (high mobility group AT-hook 1)
- UBE4B (ubiquitination factor E4B)
- STC2 (stanniocalcin 2)
- KMT2C (lysine methyltransferase 2C)
- ABCB1 (ATP binding cassette subfamily B member 1)
- TNKS (tankyrase)
- FTH1 (ferritin heavy chain 1)
- BMERB1 (bMERB domain containing 1)
- UBQLN1 (ubiquilin 1)
- PSMD12 (proteasome 26S subunit, non-ATPase 12)
- KYNU (kynureninase)
- TBCA (tubulin folding cofactor A)
- ABHD3 (abhydrolase domain containing 3, phospholipase)
- GAPDH (glyceraldehyde-3-phosphate dehydrogenase)
- ALS2 (alsin Rho guanine nucleotide exchange factor ALS2)
- KLC1 (kinesin light chain 1)
- CMIP (c-Maf inducing protein)
- STK17A (serine/threonine kinase 17a)
- AP1G1 (adaptor related protein complex 1 subunit gamma 1)
- EIF4G3 (eukaryotic translation initiation factor 4 gamma 3)
- TNS1 (tensin 1)
- IQGAP1 (IQ motif containing GTPase activating protein 1)
- ARID5B (AT-rich interaction domain 5B)
- SON (SON DNA and RNA binding protein)
- WNK1 (WNK lysine deficient protein kinase 1)
- PHTF1 (putative homeodomain transcription factor 1)
- TPM4 (tropomyosin 4)
- IARS1 (isoleucyl-tRNA synthetase 1)
- ECPAS (Ecm29 proteasome adaptor and scaffold)
- N4BP2L2 (NEDD4 binding protein 2 like 2)
- PPP4R3B (protein phosphatase 4 regulatory subunit 3B)
- CLTC (clathrin heavy chain)
- EEF2 (eukaryotic translation elongation factor 2)
- CANX (calnexin)
- RAB7A (RAB7A, member RAS oncogene family)
- ZNF638 (zinc finger protein 638)
- DNAJB1 (DnaJ heat shock protein family (Hsp40) member B1)

Decreased expression (100):
- SERPINA1 (serpin family A member 1)
- APOB (apolipoprotein B)
- SERPINE1 (serpin family E member 1)
- C3 (complement C3)
- FTL (ferritin light chain)
- ERRFI1 (ERBB receptor feedback inhibitor 1)
- UBB (ubiquitin B)
- HSPD1 (heat shock protein family D (Hsp60) member 1)
- RPL37A (ribosomal protein L37a)
- ELL2 (elongation factor for RNA polymerase II 2)
- GPC6 (glypican 6)
- CRYAB (crystallin alpha B)
- RPL11 (ribosomal protein L11)
- HSPH1 (heat shock protein family H (Hsp110) member 1)
- PLCB1 (phospholipase C beta 1)
- CCL20 (C-C motif chemokine ligand 20)
- RPS8 (ribosomal protein S8)
- SERPINA3 (serpin family A member 3)
- TRIM26 (tripartite motif containing 26)
- GPC3 (glypican 3)
- RPS6 (ribosomal protein S6)
- FNDC3B (fibronectin type III domain containing 3B)
- ACSL4 (acyl-CoA synthetase long chain family member 4)
- RPL5 (ribosomal protein L5)
- RPLP0 (ribosomal protein lateral stalk subunit P0)
- HSPA8 (heat shock protein family A (Hsp70) member 8)
- RPS27A (ribosomal protein S27a)
- RPS12 (ribosomal protein S12)
- VPS54 (VPS54 subunit of GARP complex)
- RPS3 (ribosomal protein S3)
- JMJD1C (jumonji domain containing 1C)
- A2M (alpha-2-macroglobulin)
- LRMDA (leucine rich melanocyte differentiation associated)
- SDC4 (syndecan 4)
- ABTB3 (ankyrin repeat and BTB domain containing 3)
- RPS17 (ribosomal protein S17)
- DHRS2 (dehydrogenase/reductase 2)
- ITIH2 (inter-alpha-trypsin inhibitor heavy chain 2)
- HSPA6 (heat shock protein family A (Hsp70) member 6)
- MBNL3 (muscleblind like splicing regulator 3)
- MT2A (metallothionein 2A)
- RPL13A (ribosomal protein L13a)
- SLC38A1 (solute carrier family 38 member 1)
- ACSL3 (acyl-CoA synthetase long chain family member 3)
- RPS19 (ribosomal protein S19)
- EML4 (EMAP like 4)
- GOLGA4 (golgin A4)
- RRBP1 (ribosome binding protein 1)
- RPL9 (ribosomal protein L9)
- RPL31 (ribosomal protein L31)
- LCN2 (lipocalin 2)
- RPL38 (ribosomal protein L38)
- RPL19 (ribosomal protein L19)
- RPS25 (ribosomal protein S25)
- FBF1 (Fas binding factor 1)
- PEG10 (paternally expressed 10)
- RALGAPA2 (Ral GTPase activating protein catalytic subunit alpha 2)
- PTPRG (protein tyrosine phosphatase receptor type G)
- PTBP3 (polypyrimidine tract binding protein 3)
- RPL26 (ribosomal protein L26)
- GPAM (glycerol-3-phosphate acyltransferase, mitochondrial)
- SOX4 (SRY-box transcription factor 4)
- EPB41L2 (erythrocyte membrane protein band 4.1 like 2)
- RPL12 (ribosomal protein L12)
- RPS13 (ribosomal protein S13)
- SESTD1 (SEC14 and spectrin domain containing 1)
- MALT1 (MALT1 paracaspase)
- SLC6A14 (solute carrier family 6 member 14)
- WWC2 (WW and C2 domain containing 2)
- HLF (HLF transcription factor, PAR bZIP family member)
- PTPRM (protein tyrosine phosphatase receptor type M)
- MEF2A (myocyte enhancer factor 2A)
- MTUS1 (microtubule associated scaffold protein 1)
- ANKRD10 (ankyrin repeat domain 10)
- NRIP1 (nuclear receptor interacting protein 1)
- HNRNPH1 (heterogeneous nuclear ribonucleoprotein H1)
- HMGCS1 (3-hydroxy-3-methylglutaryl-CoA synthase 1)
- QKI (QKI, KH domain containing RNA binding)
- CEMIP2 (cell migration inducing hyaluronidase 2)
- ITGA1 (integrin subunit alpha 1)
- BMPR2 (bone morphogenetic protein receptor type 2)
- EPS8 (EGFR pathway substrate 8, signaling adaptor)
- XPR1 (xenotropic and polytropic retrovirus receptor 1)
- NPM1 (nucleophosmin 1)
- DNAJA1 (DnaJ heat shock protein family (Hsp40) member A1)
- RPS16 (ribosomal protein S16)
- PTPN12 (protein tyrosine phosphatase non-receptor type 12)
- KDM3A (lysine demethylase 3A)
- CFB (complement factor B)
- RPL7 (ribosomal protein L7)
- TM4SF1 (transmembrane 4 L six family member 1)
- ACYP2 (acylphosphatase 2)
- PTP4A1 (protein tyrosine phosphatase 4A1)
- MRTFA (myocardin related transcription factor A)
- MLLT10 (MLLT10 histone lysine methyltransferase DOT1L cofactor)
- ARID1B (AT-rich interaction domain 1B)
- IGFBP1 (insulin like growth factor binding protein 1)
- RBM25 (RNA binding motif protein 25)
- SLC38A2 (solute carrier family 38 member 2)
- HSPB1 (heat shock protein family B (small) member 1)
